# BRD-A11706664_EI-332_VCAP_6.0_h_10.0_um

Organism: Homo sapiens
Source: Harmonizome dataset LINCS L1000 CMAP Signatures of Differentially Expressed Genes for Small Molecules
Set type: small molecule perturbation
Association: gene-small molecule associations by differential expression of gene following small molecule perturbation
Measurement: gene expression by L1000 assay

Increased expression (24):
SLC16A1, PLPP3, DDIT4, DAPK1, RGS2, EIF4EBP1, MT1M, TIMP3, KDM7A, PRSS8, SIAH2, MTHFD2, ATF4, HEATR1, STC2, SNHG14, IRS2, SLC7A11, CLCN3, PCSK5, CST3, ID2, NFKBIA, TARS1

Decreased expression (19):
- WT1 (WT1 transcription factor)
- CDC7 (cell division cycle 7)
- HBB (hemoglobin subunit beta)
- RRAGD (Ras related GTP binding D)
- P2RX5 (purinergic receptor P2X 5)
- MAN1A1 (mannosidase alpha class 1A member 1)
- CYP4B1 (cytochrome P450 family 4 subfamily B member 1)
- ITGA4 (integrin subunit alpha 4)
- MYBL1 (MYB proto-oncogene like 1)
- CDC25A (cell division cycle 25A)
- IGFBP7 (insulin like growth factor binding protein 7)
- KIF14 (kinesin family member 14)
- STC1 (stanniocalcin 1)
- MEG3 (maternally expressed 3)
- ITGAE (integrin subunit alpha E)
- MXRA7 (matrix remodeling associated 7)
- NID1 (nidogen 1)
- S100A13 (S100 calcium binding protein A13)
- IFI16 (interferon gamma inducible protein 16)
